Organism: Mus musculus
Source: Enrichr library RNAseq Automatic GEO Signatures Mouse
Set type: genes differentially expressed between conditions of a GEO RNA-seq study

Up-regulated or higher (250):
Agt, Mgmt, Il11, Ccdc24, Wdr89, Elp3, Hspd1-ps3, Gm9443, Dhx38, Tln1, Hpn, Zmynd19, Acad12, Fcgrt, Sh3kbp1, Cdk5rap3, Gm42715, Eif3b, Tubb5, Gtf2ird2, Kif1b, Ehbp1l1, Gm5766, Tbx18, Rpl7l1,
Gadd45gip1, Dnajc1, Rnf20, Atp5f1d, Egln2, Dpysl2, Cald1, Rpl28-ps2, Cdc34, Capn6, Ddb1, Anp32a, Ube2s, Hltf, Stard10, Gm13423, Aph1a, Ier3ip1, Myo9a, Fkbp8, Hsp90ab1, Tpm1, Srp72, Ncor1, Arpc2,
Manf, Krcc1, Cdc73, Msantd2, Ddx23, Ncbp3, Bicd1, Rit1, Ubald2, Paqr7, Rdh1, Exoc8, Dusp23, Timm22, Rpl37rt, Nucb1, Bysl, Gm19085, Agfg2, Tlcd1, Pdia3, Polr3g, Setd1b, Bola1, Igf1,
Parva, Adtrp, Sart1, Mxi1, Coa7, Rpl27a, Prex2, Ttn, Tnnt3, P4hb, Cask, Pabpc4, Pfdn1, Plau, Rorb, Tkt, Cops5, Akap9, Fkbp4, Rabgap1, Carm1, Fam32a, Slc1a3, Washc2, Immp2l,
Tpt1, Cacng4, Ctdsp2, Hsp90aa1, Rpl14, Syvn1, Rpl18, Slc6a1, B4galt3, Zmat2, Map1lc3a, Tchp, Ikbip, Cfhr1, Dnm3, Cenpb, Zng1, Serf2, Gm12792, Hivep2, Actb, Dync2i1, Sec62, Gjb1, Calb1,
Npffr1, Gm6808, Eng, Mvk, Mark2, Rad54l2, 1600014C10Rik, Eva1c, Ahdc1, Fbxl18, Ndufa3, Igsf11, Zc3h13, Trib1, Col18a1, Akap5, Ube2c, Syt11, Gpr26, Myh4, Uba2, Eif5a, Qsox1, Upf1, Gmip,
Kdm3b, Fdxacb1, Mxd3, Anxa9, Skp1, Inf2, Rrp7a, Lmo4, Actn4, Vars2, Prkcb, Brpf1, Armc5, Tkfc, Sub1, Galnt11, Slc39a2, Cdc14b, Zbtb7b, Ccdc186, Stox2, Rps19, Nmt2, Txlna, Adam22,
Baz1a, Bmp2k, Ncln, Obox3, Gm7389, Usp20, Phb1, Csad, Gna11, Tmed1, Klhl31, Elp6, Slc25a39, Oxsm, Tut4, Cuedc2, Cxcr5, Gpd1, Nlgn1, Fhl3, Galntl6, Ing4, Zfp260, Ccny, Wdr70,
Snw1, Erf, Decr1, Aup1, Zfp707, Alyref, Ankrd9, Cnot3, Cd200r3, Prpf40a, Tulp4, Psmd1, Nmt1, Cbarp, Gm29013, Fbxo7, Rbm39, Traf7, Atp5mc1, Ppp4r3b, Ebf1, Utrn, Rasgrp4, Usp6nl, Dock10,
Zc3h18, Tbca, Plec, Ilrun, Eef2kmt, Cand2, Snhg11, Spry2, Rab3d, Mtif3, Rpl5, Masp2, Cspg5, Reep5, C5ar2, Zcchc17, Ap5z1, Micos13, Vgll4, Erg28, Eif3j2, Rdh12, Ogfrl1, Gm14667, Myo5b

Down-regulated or lower (249):
mt-Nd3 Zfp280d Taf13 Nlk Id2 Dse Maob Rpl41 Gm13340 Atp13a3 Gm29216 Epm2aip1 Wdr36 Jak2 Dock7 Thg1l Ces3a Stx3 Ppp1r15b Uckl1 Atp5mj Mrpl3 Slc10a5 Flnb Pglyrp2
Irak2 Cdo1 Ewsr1 Gsto1 Prkci Sbds Cacul1 Aifm1 Hibch Slco1b2 Rcbtb1 Cmtm6 Ube2i Scoc Zmpste24 Cyp2c54 H2bc4 Nxf1 Ctsl Gsap Zcchc14 Mcts1 Crbn Shprh Mtg1
Pgrmc1 Phc3 Echdc2 Dctn6 Rpl32 Sgpp1 Nudt4 Commd1 Lap3 Slc9d1 Gstt1 Itprid2 Ahr Slc23a2 Zfas1 Smim11 Rmc1 Tm2d2 Gtf2h3 Cyp2c23 Gtf2b Uchl3 Tmem254 Pcbp1 Fam204a
Tmem106b Atg5 Ppp2r1b Ciao2a Akap11 Zmym1 Sqor Avpr1a Cmtm3 Rnf138 Mb21d2 Mrps2 Abce1 Idh3a Lyplal1 Irf5 Gldc Npc1 Tbc1d14 Uqcrb Tia1 Sptlc1 Sipa1l1 S100a10 Spp2
Ssbp1 Akr1c19 Pgm2 Ggh Cul4a Pipox Gch1 Trappc12 Nus1 N4bp2l1 Ngrn Aqp9 Smlr1 Pxdc1 Bphl Leap2 Rab11fip1 Tigd2 Sec16b Paics Egln3 Ptch1 Fbxo6 S2bpcox16 Xtbd1
U2af1l4 Col3a1 Saa4 Rnaset2b Pcnx1 Zbtb18 Apon Ndufa9 Mapk9 Lifr Pnpt1 Pde7a Ramac Ndel1 Zbtb41 Aagab Sord Echdc3 Dcaf8 Klf15 Tpp1 Cebpd Oat B3galnt2 Fga
Epb41l2 Api5 Cobll1 Elovl5 Spred1 Dsg2 Gpc4 Tmem59 Tat Riox2 Cnot6 Vkorc1l1 Mrps26 Rc3h2 Gm17131 Arfgef1 Cyp4f14 Zmym2 Usp47 Aldh6a1 Ddx3x Tomm70a Sdhd Psmb2 Ptpre
Nup85 Unc119b Cep89 Sucla2 Ern1 Eif2b3 Wwtr1 Mgam Cutc Dhx33 GM13225 Ppp1cc Ccdc6 Tardbp Rps17 Naca Cpeb4 Cog3 Rbmxl1 Cse1l Hsd17b13 Arl1 Immp1l Isoc1 Dhx9
Ugt2b34 Lats1 Cd164 Arl5a Kdm3a H2-T23 Memo1 H2-K1 Stradb Lztr1 Sort1 Glo1 Selenof Trmt112 Trpm7 Wnt2 Rc3h1 GM20678 Timm23 Plpp1 Sat1 Slc33a1 Pcnx4 Pecr Enpp3
Pygl Noa1 Fgg Cars2 mt-Nd4 Vegfa Rnf44 Slc35f6 Zcchc4 Zscan12 Arpc5 Ddx6 Slc25a16 Polr2m Enpep Bub3 Ywhaz Exosc6 Tmed4 Insig2 Smpd4 Grb14 Snrpf Epas1

Set: Dge Hemophilia Hfix9-R29X Asos GSE99619 1
Study: GSE99619
